Organism: Homo sapiens
Source: Harmonizome dataset GEO Signatures of Differentially Expressed Genes for Gene Perturbations
Set type: gene perturbation
Association: gene-gene associations by differential expression of gene A following perturbation of gene B
Measurement: gene expression by microarray

Increased expression (245):
AASDHPPT, ABT1, ACSL1, ACYP2, ADAM19, ADCY7, ADPGK, ADRA2B, AFM, AGAP2, AIDA, ALDH9A1, ALG5, AMIGO2, ANGPTL3, ANKRD11, APIP, ARF4, ARHGEF12, ARHGEF26, ARMC1, ARMCX2, ASH2L, ASPA, B3GNT1,
BSG, BTK, BTN3A2, C1QBP, CADM4, CASP9, CAVIN3, CCDC6, CD151, CD1A, CD69, CD72, CDC25C, CEBPG, CFHR5, CHIC2, CHST11, CLASP1, CLDND1, CNNM1, COQ6, COQ8A, CORO2B, CPSF6, CROCCP2,
CSNK1E, CUTA, CXCR1, CYB5R4, CYP26A1, CYP2C8, CYP7B1, DDIT4, DDX17, DHX35, DNAJC15, DNALI1, DNTTIP2, DSP, EAF2, ECHS1, EDNRB, EEF1G, EHD4, EIF5A, ELOA2, EMP1, ENPEP, EPCAM, EPX,
ESRP2, ETFDH, ETV2, F13A1, FADS3, FGF8, FKBP11, FMO3, FRK, FYN, GARS1, GAS6, GDE1, GMFB, GPBP1L1, GPR162, GRM1, GYS1, H1-10, H1-4, H2AC6, H2BC12, H2BC12L, H2BC6, HBB,
HDAC11, HELZ, HES1, HLA-C, HLA-DQA1, HPS4, ICAM1, IGFBP1, IGHD, IGKV1D-8, IGKV4-1, IGLL3P, IGLV1-40, IL7, INSL5, INSL6, ISG15, ISOC2, ITGB3, ITGBL1, ITM2C, JUP, KBTBD4, KLRK1, LIMCH1,
LIPT1, LPAL2, LY96, MAD1L1, MAP3K12, MAPK11, MARCHF1, MERTK, MET, MSX2, MX1, MYLIP, MYT1, MYT1L, NCALD, NEBL, NEDD9, NES, NMD3, NPY, NRIP1, NXF2, ODC1, ODF2, PAX7,
PCSK5, PDE6H, PDIA4, PDK4, PF4, PF4V1, PHLPP2, PITRM1, PKP4, PLA2G2F, PLD3, PLEKHO2, PLTP, POLA2, POLE3, POU5F1P3, PPBP, PPIAL4A, PRSS2, PTER, PTGS1, PTPN11, PVRIG, PYROXD1, RAB1B,
RAB21, RAB4A, RELB, RFC4, RFK, RHOH, RPL31, RPLP1, RPS26, S100A4, SATB2, SCD, SCN3A, SEMA4G, SERPINF1, SET, SGCE, SH3TC1, SH3YL1, SIRPA, SIX6, SLAMF1, SLAMF7, SLC25A30, SLC38A1,
SLC75A1, SMARCA1, SMURF1, SNAP91, SNX3, SOCS5, SP140L, SSBP2, SSR4, STAG3, STK24, SUPT5H, SYNGR4, TAGLN3, TBL1XR1, TCERG1, TCF25, TCFL5, TIMM9, TIMP1, TLR2, TLR7, TLX3, TMBIM4, TNFAIP3,
TP53BP1, TP63, TRANK1, TRAPPC2, TREML2, TRIB2, TRIM10, TRIM26, TTLL4, UBAC1, UBE2O, UBR5, UFSP2, USP11, VWA5A, YARS1, ZBED2, ZMIZ1, ZNF395, ZNHIT3

Decreased expression (212):
LOC100127972, PSPH, EIF1B, PSTPIP1, PMS1, BRD1, IAPP, YPEL1, HLA-DPB1, CACNA2D3, THYN1, RASSF1, TRIM23, CRYZ, GIMAP4, KIAA1614, ZFAND5, IL4, CLCA2, EPB41L4B, EVI2A, TUBA1B, SV2C, DGKZ, ANKRD10,
PAF1, KLRA1P, LHFPL6, HJURP, MRPL44, LPAR6, SEMG2, SREK1IP1, PDCL, NCAPG, RGSL1, GUCY1B1, KPNA2, EGFR, KIF23, ZWINT, CAPN1, PRY, INTS6, GPR35, MAST3, MAPK3, IRGC, METAP2, SLC43A1,
NOP2, TSPAN7, RPS25, MYOF, KRT10, CD1D, SGCB, ZNF205, PKD2L2, LGALS2, PLCXD1, ZNF83, GIMAP6, AGPAT3, GFOD1, TBX2, LCE2B, PTTG1, CXCL13, FAM193B, FGL2, CCNB2, FZD4, TMEM123, GZMH,
SDF4, ACOT11, REG1CP, PDP1, PSMD4, CWC25, TUSC3, MELTF, SLC10A1, HSD17B12, LTN1, MPDZ, GRM2, RANBP2, CRB1, GDF10, CAPN10, SLC35D2, PRKACG, TFRC, ARRB2, METTL8, S100A10, OSR2, STK3,
BRAF, PGGHG, SCAMP2, TAS2R10, STAG3L1, ZNF268, RPL35, KCNN4, BPNT2, CD2, TEC, F7, TREM2, ESD, CX3CR1, BACE2, DPAGT1, PELI1, FILIP1L, CCDC68, ST3GAL1, FXYD7, ECHDC2, EPB41L5, DDX11,
GMNN, H1-5, CALM1, ID3, GABPB1, ANXA2P2, TENT4A, HPS6, ITGA4, SHCBP1, THOC7, FAM135A, PBXIP1, DGKI, DFFB, RASA1, IL32, BTBD1, RAD17, MAP2K2, SIGLEC6, SUZ12, TMEM160, ANXA2, XDH,
RPS28, ITPR2, GBP2, BCAS4, TBC1D9B, FDFT1, FLJ11710, DNAJC10, UBQLN4, DYNLT1, NPC1, PATZ1, RRM2, IL10RB, BACH1, SERINC5, BICD2, SAMD4A, BEGAIN, CRYBA1, S100A12, KLRB1, ZFP36, PLAC1, POMZP3,
CHMP6, FABP5, HAO2, TEF, CACNB3, NME4, PHACTR4, KLRF1, ATP8B1, YTHDF1, NF1, SLC27A3, WDR55, P2RY13, FGA, ZNF266, ITGAE, RTN4, EDEM3, GTF3C4, EGR3, NEDD4, THNSL2, EIF3E, GOLGA8B,
TNS3, TMEM8B, SLTM, FANCL, PRDM2, GOLGA8H, LST1, NR1H3, RIMBP2, MCM6, TBX3, CD96

Set: PFKL_OE_GDS3353_76_human_B cells in blood
Study: GDS3353
Link: http://www.ncbi.nlm.nih.gov/geo/query/acc.cgi?acc=GDS3353
